Organism: Homo sapiens
Source: Harmonizome dataset LINCS L1000 CMAP CRISPR Knockout Consensus Signatures
Set type: gene perturbation
Association: gene-gene associations by differential expression of gene A following perturbation of gene B
Measurement: gene expression by L1000 assay

Increased expression (250):
IFI27, S100P, LIMCH1, AQP3, AZGP1, NEBL, CXADR, LMO3, BMP2, ANOS1, HSPB8, CX3CL1, CEACAM6, SLC27A3, MAFB, ABLIM1, RHOB, TGFBR2, FLRT3, RPS4Y1, TCIM, ADIRF, NRN1, FABP4, DENND1B,
KRT7, TNNC1, EFNA1, GPRC5A, CALCRL, MT1M, HNMT, ASCL1, ID1, GADD45B, ELL2, TTN, NDNF, NUDT4, FAM107A, TSPAN7, ZBTB16, MALL, FGF13, TSPAN8, CRYAB, CASP10, SASH1, GPM6B, OPHN1,
PTHLH, KLF4, ID3, C1QB, CXCL14, SATB2, TNFSF10, PTPRZ1, ETS2, HACD3, GATA3, LPP, DHCR24, SFTPA2, CXCL9, AUTS2, ALCAM, TFPI, NTRK2, ID4, FABP7, PSAT1, COL4A6, TENT5A, ID2,
RBPJ, SLPI, CHRDL1, C1QA, RFC5, SLC39A8, SLC6A14, LAMP3, SFTPD, KLF6, EPAS1, QKI, MT1E, ABCA1, LMCD1, HEY1, DST, SCUBE2, CNTN1, NKX2-1, SYBU, TACSTD2, MCL1, AIM2, CCL14,
NOL3, EMP2, CHAC1, TACC2, MYBPC1, AGTR1, TIMP4, HSPA6, MGLL, MGP, ATP1A2, SCD, IDE, PON3, SCGB2A2, SFTPB, RND3, GEM, PNMA2, UNC13B, ARHGEF6, PMAIP1, THBD, FERMT2, GPX3,
CAST, CSNK1E, TMEM47, MSX1, TMCC1, DEPP1, WSB1, STOM, TSPAN13, TYMP, RIPK2, LPCAT1, CDA, CCL4, ITM2A, LMAN1, ELOVL5, RBMS1, RAB21, AQP1, CITED2, GNA13, PDE4B, CPE, PLPP1,
SLC38A2, RNF167, EEF1A2, NFATC3, VAV3, OGA, RPS6KA2, BCAT1, DEFB4A, ITGA6, NEDD9, TMPRSS2, H2AC6, RETREG1, SCGB1A1, SERPING1, NLGN4X, MAST4, FHL1, LAMB3, ICAM1, DLX5, AKAP8, TOX3, PGGHG,
ZEB1, ZFAND5, EXOC5, RARRES2, PMP2, EFEMP1, CELF2, GLUL, HOPX, MBOAT7, SFTPC, PMEPA1, TICAM1, ATF3, LUM, OSMR, ADAM10, CARHSP1, NDRG1, EGR1, SIK1, H2BC5, CYP4B1, FCN3, C4BPA,
VIM, JAM2, PIP, PAWR, CTSC, SCEL, SYT17, MARCKS, ANXA3, MAP2, RRAGC, EIF1AY, TMEM100, SETBP1, KLF7, TNFRSF21, OLFML2A, SERPINB7, LCP2, CAV1, KCTD20, ITGB6, CRK, MMP10, GBP2,
DENND3, PTGES, CALML5, WIF1, VWA5A, GASK1B, EXT1, ALDH7A1, KYNU, GAPDH, EIF4G1, MYO1B, CLEC2B, SORBS2, NQO2, CLEC3B, ANK2, ICAM2, H2AC8, TFPI2, LYPD3, EIF5, FRZB, SGPP1, WWC2

Decreased expression (250):
TUBB6, TMEM158, CHI3L1, NETO2, NUSAP1, WT1, TYMS, CREG1, EIF5A, GALNT12, CYP1B1, OLFM4, SNCA, MEIS1, HOXB2, OAT, MBL2, EPCAM, KRAS, H2AX, SERPINE2, SCGB2A1, SEC23A, ST6GALNAC2, BASP1,
THAP12, MMP1, PRKAR2B, CNIH1, RRS1, CD9, PDLIM4, ISYNA1, CPB1, CCP110, PRAME, LYZ, ESR1, SPINT2, HOOK2, VTCN1, PRDX2, PRPF4, CTSB, DLK1, CPA3, LOXL1, COL10A1, PRC1, MXRA7,
PCK1, DMAC2L, F13A1, CXCR4, THBS1, KRT19, PDCD4, FZD2, PCLAF, PSIP1, SPON1, RCN2, COMP, HNRNPL, STT3A, PDGFC, CCNF, CEP170, DSP, ANPEP, DEFA6, TMEM14B, RBM3, EFR3A, REG1A,
PLK2, NTS, MDK, SMC1A, DEFA5, CPOX, SKP2, ANP32E, FGFR3, CLPX, RRAGA, MAGEA3, MELK, NMU, CASP2, CLCA1, CCL2, H2BC12, LY6E, PBLD, ATP5ME, NPTX2, PCP4, PCNA, CILP,
MYBL1, DACT1, TLK2, NID2, CLDN10, TCFL5, APOBEC3G, PFN2, SQOR, FEN1, TSPAN5, EYA2, PNMA8A, HSD17B2, SLC25A24, TMEM14A, LEF1, IFITM2, IL7, MAOB, ST14, TACC3, CYRIB, AP3S1, SPON2,
RAB13, TIMM17A, SLC37A4, PKM, CDH1, DCT, MAEA, MMP11, MMP9, PCCB, TGFB1I1, GDF15, CKS2, CYFIP1, SMARCA2, COL2A1, BRCA1, TVP23B, GSTO1, OVGP1, REG1B, LRRC17, NPC2, HMGB2, MPC2,
MPRIP, MAT2B, SMARCD3, TSPYL5, LAMC1, CEL, MGAT2, TYRP1, CDC20, RBM38, TOB1, TIMM22, NPEPL1, SERPINA1, PTTG1, ZNF395, PMEL, APOBEC3B, ZBTB18, NEK2, PRPS2, TRIB2, ZMIZ1, SOCS5, AREG,
HPRT1, TSNAX, AASDHPPT, LOXL2, DDHD2, REG3A, DNAJB14, DNAAF2, AP2S1, COMMD8, ALB, GGH, ADGRG2, PLXNC1, NPM3, GATM, MCM2, NYNRIN, SLC50A1, SLC30A9, SEPTIN11, RANBP1, DEK, AMD1, GREM1,
FAM111A, HAUS3, FOXJ1, KDM4C, SLC3A1, ATP8A1, COL6A1, NAA40, PTK2, PSME1, MTCH2, MARCKSL1, NEO1, FCMR, RAB4A, KPNA2, SNRPD1, ITGAE, IFI6, SLBP, MACROH2A2, SSX2IP, FANCL, ALDH1A1, ADCY1,
GSTA1, GNG10, CERS6, SMC4, CCDC69, RNF115, NPTN, CLNS1A, NHERF1, ANXA4, CROCCP2, CDKN1B, FAS, NUTF2, NENF, TMED7, PLOD2, CHGA, XYLT1, IARS2, CDKN2C, RAP1GDS1, TUBA1A, GCG, MAD2L1

Set: KDM5B
lysine (K)-specific demethylase 5B.  (NCBI Entrez Gene Database, 10765)
Link: https://ncbi.nlm.nih.gov/gene/10765
